CPC012 A375 6H-BRD-A51777634-10.0
Homo sapiens, Enrichr library LINCS L1000 Chem Pert

Set type: genes differentially expressed after treatment with a drug or compound
Resource: https://clue.io/

Up-regulated or higher (109):
- AASS (aminoadipate-semialdehyde synthase)
- ABCA4 (ATP binding cassette subfamily A member 4)
- ACVR1 (activin A receptor type 1)
- ADAMTS8 (ADAM metallopeptidase with thrombospondin type 1 motif 8)
- ADCY2 (adenylate cyclase 2)
- ADH5 (alcohol dehydrogenase 5 (class III), chi polypeptide)
- ADSL (adenylosuccinate lyase)
- AKR1B1 (aldo-keto reductase family 1 member B)
- AKT1 (AKT serine/threonine kinase 1)
- AP2S1 (adaptor related protein complex 2 subunit sigma 1)
- APC2 (APC regulator of Wnt signaling pathway 2)
- APOA1 (apolipoprotein A1)
- APOE (apolipoprotein E)
- APOOL (apolipoprotein O like)
- ARHGAP19 (Rho GTPase activating protein 19)
- ARHGAP22 (Rho GTPase activating protein 22)
- ARHGAP33 (Rho GTPase activating protein 33)
- ARHGAP35 (Rho GTPase activating protein 35)
- ARHGEF3 (Rho guanine nucleotide exchange factor 3)
- ARHGEF6 (Rac/Cdc42 guanine nucleotide exchange factor 6)
- ASPH (aspartate beta-hydroxylase)
- ATP6V1F (ATPase H+ transporting V1 subunit F)
- ATXN3 (ataxin 3)
- BCLAF1 (BCL2 associated transcription factor 1)
- BIRC2 (baculoviral IAP repeat containing 2)
- BRAP (BRCA1 associated protein)
- CAPN10 (calpain 10)
- CARMIL1 (capping protein regulator and myosin 1 linker 1)
- CCDC144A (coiled-coil domain containing 144A)
- CCL25 (C-C motif chemokine ligand 25)
- CCR9 (C-C motif chemokine receptor 9)
- CD44 (CD44 molecule (IN blood group))
- CDC42EP1 (CDC42 effector protein 1)
- CDKN2D (cyclin dependent kinase inhibitor 2D)
- CEP72 (centrosomal protein 72)
- CEP76 (centrosomal protein 76)
- COLQ (collagen like tail subunit of asymmetric acetylcholinesterase)
- CPD (carboxypeptidase D)
- CTF1 (cardiotrophin 1)
- DCAF11 (DDB1 and CUL4 associated factor 11)
- DGCR11 (DiGeorge syndrome critical region gene 11)
- DLEC1 (DLEC1 cilia and flagella associated protein)
- DPYSL4 (dihydropyrimidinase like 4)
- DTNA (dystrobrevin alpha)
- EIF3M (eukaryotic translation initiation factor 3 subunit M)
- EN1 (engrailed homeobox 1)
- ENDOU (endonuclease, poly(U) specific)
- EPOR (erythropoietin receptor)
- EPS8L2 (EPS8 signaling adaptor L2)
- ERAL1 (Era like 12S mitochondrial rRNA chaperone 1)
- ERG (ETS transcription factor ERG)
- EZH2 (enhancer of zeste 2 polycomb repressive complex 2 subunit)
- FAIM (Fas apoptotic inhibitory molecule)
- FBXL12 (F-box and leucine rich repeat protein 12)
- FERRY3 (FERRY endosomal RAB5 effector complex subunit 3)
- FLJ42627 (uncharacterized LOC645644)
- GADD45B (growth arrest and DNA damage inducible beta)
- GFAP (glial fibrillary acidic protein)
- GHR (growth hormone receptor)
- GPR22 (G protein-coupled receptor 22)
- GRID2 (glutamate ionotropic receptor delta type subunit 2)
- GRN (granulin precursor)
- GTF2H3 (general transcription factor IIH subunit 3)
- HEMK1 (HemK methyltransferase 1, mitochondrial release factors N(5)-glutamine)
- HLF (HLF transcription factor, PAR bZIP family member)
- HNRNPAB (heterogeneous nuclear ribonucleoprotein A/B)
- HOMER2 (homer scaffold protein 2)
- HSD17B11 (hydroxysteroid 17-beta dehydrogenase 11)
- HYMAI (hydatidiform mole associated and imprinted)
- IFNW1 (interferon omega 1)
- IGFBP1 (insulin like growth factor binding protein 1)
- INF2 (inverted formin 2)
- JPT2 (Jupiter microtubule associated homolog 2)
- KCNJ12 (potassium inwardly rectifying channel subfamily J member 12)
- KCNJ3 (potassium inwardly rectifying channel subfamily J member 3)
- KCNQ2 (potassium voltage-gated channel subfamily Q member 2)
- LAP3 (leucine aminopeptidase 3)
- MNAT1 (MNAT1 component of CDK activating kinase)
- MPC2 (mitochondrial pyruvate carrier 2)
- NABP1 (nucleic acid binding protein 1)
- NKAPD1 (NKAP domain containing 1)
- NOSIP (nitric oxide synthase interacting protein)
- NPHP4 (nephrocystin 4)
- NPY (neuropeptide Y)
- PAX4 (paired box 4)
- PCDH7 (protocadherin 7)
- PLCE1 (phospholipase C epsilon 1)
- PLS1 (plastin 1)
- PPFIBP2 (PPFIB scaffold protein 2)
- PTK2B (protein tyrosine kinase 2 beta)
- RBM15B (RNA binding motif protein 15B)
- REX1BD (required for excision 1-B domain containing)
- RHOV (ras homolog family member V)
- RNASET2 (ribonuclease T2)
- SHTN1 (shootin 1)
- SIRT3 (sirtuin 3)
- SLC27A3 (solute carrier family 27 member 3)
- SMNDC1 (survival motor neuron domain containing 1)
- STIMATE (STIM activating enhancer)
- TANK (TRAF family member associated NFKB activator)
- TCERG1 (transcription elongation regulator 1)
- TCP11L1 (t-complex 11 like 1)
- TM4SF1 (transmembrane 4 L six family member 1)
- UBE2C (ubiquitin conjugating enzyme E2 C)
- UBQLN2 (ubiquilin 2)
- UTP14A (UTP14A small subunit processome component)
- VEGFA (vascular endothelial growth factor A)
- ZC3H7B (zinc finger CCCH-type containing 7B)
- ZNF148 (zinc finger protein 148)

Down-regulated or lower (34):
AIMP2, GRIN1, CD86, OXCT1, ARF4, AMDHD2, HSPH1, CCHCR1, FNTB, SESN1, HROB, CHL1, DCTN1, CASP3, PTPN1, ASB1, ENOPH1, MELK, GRK3, TLE1, GABRR2, HLA-DRB6, COPB2, RPN1, STAT5B,
CHD3, APPBP2, DAXX, SCP2, LSR, PCM1, ADO, CNIH1, GFI1B
